syrosingopine-6213
Homo sapiens, Harmonizome dataset CMAP Signatures of Differentially Expressed Genes for Small Molecules

Set type: small molecule perturbation
Association: gene-small molecule associations by differential expression of gene following small molecule perturbation
Measurement: gene expression by microarray

Increased expression (99):
SAMD4A LTB ADAM17 DNMT3A ST3GAL5 CHKB CORO1A CD44 NUP214 ZNF250 DDIT3 FADS3 RCAN3 OPRPN TDRKH TBC1D22A SYNE3 CDC25C WIPI1 GRB10 SPTAN1 PHF21A PPFIA1 CYP1A1 LIME1
ZNF197 ICAM1 KCND3 INHBE DCAF1 DNAJC28 B9D1 AP2A2 PDE6B PMAIP1 NAG18 MAP1LC3B NADK ZXDB MXRA7 SLC25A23 TAGLN RRAGD TTC33 CCNG2 USB1 CPD SAPCD1 NUPR1 GAB1
KLHL24 KCNH2 SLC7A11 LARP6 ING4 CCPG1 KIF5C SOS2 SCD LILRB2 PAX2 AMOTL2 DDIT4 PCK2 MMP19 TBC1D16 CREM BAG4 MID1 VEGFA SLC7A8 CD6 PRPH ASAP3 SYBU
SALL2 NUP62CL GTPBP2 SPTLC3 KDSR DTNA TXNIP SAT1 MAFF NFKB2 WSB1 LMBR1L FGF23 H2AC14 ZNF440 PRKCA ZNF37BP ZFAND6 INSIG1 RNF39 MFAP3L CSHL1 FTH1 CHAC1

Decreased expression (99):
MSL1, POLA2, GFRA1, SULT2B1, ASPSCR1, GTF2I, ZNF276, TMEM80, CCNE2, TTC4, NSD1, OR7E47P, GPRC5A, PPP6R3, IMP3, C3orf52, HLA-DRB1, FJX1, ZNF408, OSGEPL1, MCRS1, TMEM164, KLHL36, UGGT2, MTARC1,
UBIAD1, POLR1B, ZNF430, KCNN4, C10orf88, DNAJA1, RESF1, PGCKA1, NOL9, ARHGEF16, TMEM115, SLC35A5, SGTA, ESRP2, MANBA, RNF31, HIRIP3, PLD3, PC, KPTN, CRISPLD2, KEAP1, RNF121, SMG9, EDEM2,
RINT1, RRS1, TMEM62, FBRS, PEX12, GBF1, ADGRL2, FASTKD5, DGKD, RHBDF2, HIRA, NDC1, ZC3H3, RAD54L2, MPHOSPH8, BCL7B, TRIM25, MEPCE, WWC3, ZNF394, CYP20A1, ARHGAP10, PLEKHJ1, AGR2, KCNMB3,
FLVCR2, MAP3K14, METTL1, RASSF1, STARD13, GATB, MSX1, KLHL21, SLC37A1, BLM, ENC1, INPP4B, CLASP1, RBM4B, TOE1, ADGRA3, C5, XRCC2, CLEC16A, KAT2A, PRR3, GLI3, AKTIP, CHMP6
